Volasertib_SW 1271
Homo sapiens, Harmonizome dataset Tahoe Therapeutics Tahoe 100M Perturbation Atlas

Volasertib perturbation in SW 1271 cell line (Tahoe Therapeutics)

Set type: drug perturbation
Association: gene-drug perturbation associations by differential expression of gene following drug perturbation
Measurement: gene expression by RNA-seq

Increased expression (100):
- GAPDH (glyceraldehyde-3-phosphate dehydrogenase)
- HIVEP2 (HIVEP zinc finger 2)
- GBE1 (1,4-alpha-glucan branching enzyme 1)
- ZSWIM6 (zinc finger SWIM-type containing 6)
- FNDC3B (fibronectin type III domain containing 3B)
- PALM2AKAP2 (PALM2 and AKAP2 fusion)
- KCNMA1 (potassium calcium-activated channel subfamily M alpha 1)
- INTS6 (integrator complex subunit 6)
- FNIP1 (folliculin interacting protein 1)
- IGFBP3 (insulin like growth factor binding protein 3)
- CRIM1 (cysteine rich transmembrane BMP regulator 1)
- SMYD3 (SET and MYND domain containing 3)
- PABPC1 (poly(A) binding protein cytoplasmic 1)
- ABTB2 (ankyrin repeat and BTB domain containing 2)
- HSP90AA1 (heat shock protein 90 alpha family class A member 1)
- HSP90AB1 (heat shock protein 90 alpha family class B member 1)
- PRKCA (protein kinase C alpha)
- GLS2 (glutaminase 2)
- ATP2B1 (ATPase plasma membrane Ca2+ transporting 1)
- SPTAN1 (spectrin alpha, non-erythrocytic 1)
- FMNL2 (formin like 2)
- DTNA (dystrobrevin alpha)
- TRIO (trio Rho guanine nucleotide exchange factor)
- ERO1A (endoplasmic reticulum oxidoreductase 1 alpha)
- MGAT5 (alpha-1,6-mannosylglycoprotein 6-beta-N-acetylglucosaminyltransferase)
- ARIH1 (ariadne RBR E3 ubiquitin protein ligase 1)
- UBE2E2 (ubiquitin conjugating enzyme E2 E2)
- HERC4 (HECT and RLD domain containing E3 ubiquitin protein ligase 4)
- ENO2 (enolase 2)
- ABL2 (ABL proto-oncogene 2, non-receptor tyrosine kinase)
- CXCL8 (C-X-C motif chemokine ligand 8)
- PKM (pyruvate kinase M1/2)
- PRELID2 (PRELI domain containing 2)
- RUNX1 (RUNX family transcription factor 1)
- ANO6 (anoctamin 6)
- P4HA1 (prolyl 4-hydroxylase subunit alpha 1)
- NFAT5 (nuclear factor of activated T cells 5)
- GSK3B (glycogen synthase kinase 3 beta)
- ATP1B3 (ATPase Na+/K+ transporting subunit beta 3)
- NAP1L1 (nucleosome assembly protein 1 like 1)
- CTNNA1 (catenin alpha 1)
- N4BP2L2 (NEDD4 binding protein 2 like 2)
- ZFAND3 (zinc finger AN1-type containing 3)
- ENO1 (enolase 1)
- TRA2A (transformer 2 alpha homolog)
- GPHN (gephyrin)
- ZNF638 (zinc finger protein 638)
- IMMP2L (inner mitochondrial membrane peptidase subunit 2)
- OXSR1 (oxidative stress responsive kinase 1)
- NUP58 (nucleoporin 58)
- BIRC3 (baculoviral IAP repeat containing 3)
- SEC24A (SEC24 homolog A, COPII component)
- SQSTM1 (sequestosome 1)
- GPATCH2L (G-patch domain containing 2 like)
- NR4A3 (nuclear receptor subfamily 4 group A member 3)
- EZR (ezrin)
- MCL1 (MCL1 apoptosis regulator, BCL2 family member)
- TLE4 (TLE family member 4, transcriptional corepressor)
- USP34 (ubiquitin specific peptidase 34)
- ASPH (aspartate beta-hydroxylase)
- GOLGB1 (golgin B1)
- CSNK1A1 (casein kinase 1 alpha 1)
- B2M (beta-2-microglobulin)
- IPO7 (importin 7)
- ERC1 (ELKS/RAB6-interacting/CAST family member 1)
- APLP2 (amyloid beta precursor like protein 2)
- GOLGA4 (golgin A4)
- SIK2 (salt inducible kinase 2)
- EEF2 (eukaryotic translation elongation factor 2)
- KTN1 (kinectin 1)
- ITCH (itchy E3 ubiquitin protein ligase)
- SHB (SH2 domain containing adaptor protein B)
- JMJD1C (jumonji domain containing 1C)
- WNK1 (WNK lysine deficient protein kinase 1)
- ANXA1 (annexin A1)
- TAOK1 (TAO kinase 1)
- SIK3 (SIK family kinase 3)
- RPS12 (ribosomal protein S12)
- TBC1D5 (TBC1 domain family member 5)
- RALY (RALY heterogeneous nuclear ribonucleoprotein)
- BRD2 (bromodomain containing 2)
- MDGA2 (MAM domain containing glycosylphosphatidylinositol anchor 2)
- EXT1 (exostosin glycosyltransferase 1)
- ELOVL7 (ELOVL fatty acid elongase 7)
- HSPA8 (heat shock protein family A (Hsp70) member 8)
- HUWE1 (HECT, UBA and WWE domain containing E3 ubiquitin protein ligase 1)
- HNRNPC (heterogeneous nuclear ribonucleoprotein C)
- GPBP1 (GC-rich promoter binding protein 1)
- HSPA9 (heat shock protein family A (Hsp70) member 9)
- ADIPOR2 (adiponectin receptor 2)
- CEP250 (centrosomal protein 250)
- PLOD2 (procollagen-lysine,2-oxoglutarate 5-dioxygenase 2)
- SAMD4A (sterile alpha motif domain containing 4A)
- MYOF (myoferlin)
- LRRC49 (leucine rich repeat containing 49)
- AGAP1 (ArfGAP with GTPase domain, ankyrin repeat and PH domain 1)
- MSANTD3 (Myb/SANT DNA binding domain containing 3)
- PEAK1 (pseudopodium enriched atypical kinase 1)
- VPS13C (vacuolar protein sorting 13 homolog C)
- PTK2 (protein tyrosine kinase 2)

Decreased expression (100):
VIM, TMSB10, AHNAK, HSPA5, MT2A, ZMYND8, RPLP1, HSP90B1, PNRC1, SEMA4B, DNER, HMGA2, SLC25A37, PITPNC1, ITGB1, PTMA, IGF2, RBM39, UBB, IGF2BP3, MAP3K5, ZC3HAV1, SEMA3A, HLA-C, FTH1,
THSD4, TPM4, NALCN, NDRG1, LOC112694756, SIPA1L3, HILPDA, ZBTB20, DSCAM, KLF7, PRG2, RPL34, TM4SF1, RNF213, RPL35A, PHLDB2, LMAN1, RIGI, KMT2A, TBC1D8, DEK, TPT1, EFNA5, NUCKS1, RIN2,
PLEKHB2, TIMP1, TNRC18, ERC2, MIS18BP1, TGFBR2, NLRP1, SPDL1, NT5E, COA1, LAMA5, SRGAP1, PARP4, BTG1, SEPTIN7, KLF3, HLA-E, CAVIN1, BZW1, CD55, CREBRF, ZNF721, RPL26, CFH, SERINC1,
ANKRD12, CAP1, WWTR1, ZFP91, YBX3, SMAD5, GCC2, UBE2B, NEMF, ARAP1, AUH, ENOSF1, CDK5RAP1, RPS6KA2, MRE11, UQCC1, FMN1, ITGB4, KIAA1549L, PTS, FAM3C, CD2AP, CEP57, CALM1, NME7
